# AD-90-PA45_1uM

Organism: Homo sapiens
Source: Harmonizome dataset NIBR DRUG-seq U2OS MoA Box Gene Expression Profiles
Set type: drug perturbation
Association: gene-drug perturbation associations by differential expression of gene following drug perturbation
Measurement: gene expression by RNA-seq

Dose=1uM, Carbamoylcholine, Cholinergics targeting CHRM1, CHRM5 (Novartis, 2551)

Increased expression (3):
RPL31, APRT, M6PR

Link: https://pubchem.ncbi.nlm.nih.gov/compound/2551
